K562 AG-14361 10NM 24H
Homo sapiens, Enrichr library Sciplex Drug Perturbation Signatures 2025

Set type: genes differentially expressed after treatment with a drug or compound
Resource: https://jaspar.elixir.no/

Up-regulated or higher (499):
THOC2, FBXW7, RERG, LGALS8, KAZN, CPED1, MYO19, RAI14, KRT8, TMEM41B, MAP4, CDC16, MAST4, RSRP1, PAPOLA, LTBP1, GRIK1, HM13, PRPF8, HUWE1, RCOR1, SORBS1, RPS2, SLC25A17, ERCC6L2,
BMPR2, BCAS3, GDI2, SND1, BABAM2, IWS1, TFPI, FAM222B, CNOT6, EHBP1, VPS72, RNF24, CTBP2, ZFYVE26, ABCA8, ICA1, BACH2, MYO16, LRRC57, NPEPPS, ANO10, TBCE, CNKSR3, PRKAA1, HIBCH,
P2RX1, ST3GAL2, SRPK2, ARID3A, HOXB7, ILRUN, RALGAPA1, CUTA, ACTR3B, CCS, ATP11B, PDE7A, ARFGEF1, KMT2B, SNAP29, SPC25, PGAP2, SKP1, RPS8, EEA1, CIRSR, POGZ, IGF2BP3, CENPB, SNX6,
ATRX, MRPS15, PFDN1, RNF185, GOLPH3L, STXBP5, SLC6A4, ARHGEF12, ETV5, INTS7, NME7, KIF2A, POM121C, ADH5, TBCA, RNF217, ANAPC5, AGAP1, ATXN7, RPS21, OGT, TAPT1, BAZ2B, ABI1, FANCI,
TOP1, SELENOI, PSMB1, PPM1B, CLCN5, RPS6KB1, SPC24, CENPP, BCL9L, CFAP161, WDR4, PIK3CB, CSNK1D, MBTD1, SLCO2B1, RAB3GAP1, DOCK8, DIAPH3, COMT, TANGO2, ANKRD23, FHIT, PPP1R12A, MZF1, CMTM4,
NCLN, QARS1, TANK, TBC1D25, USP14, CLPTM1, ZFPM2, XPR1, NCAPG2, NCOA1, CBFB, DEGS1, LRRFIP1, AHCYL1, MICU2, NEBL, TNIK, TPX2, WDR59, RAB11FIP1, RERE, PHACTR4, ZDHHC17, SRP54, EIF2S3,
SSBP2, RHCE, COMMD10, MCM3AP, RNF103-CHMP3, NKTR, ANKRD12, SKA3, YWHAZ, PPTC7, RPL23A, TIMM17A, TRIM33, ERBIN, TRAPPC6B, MACC1, UBAP1, ABCC4, ALG8, MLLT10, CCDC125, SIK3, CC2D1A, MAP2K2, RAB3GAP2,
PLOD1, LPGAT1, ARHGAP35, SLC6A8, DIP2A, DAG1, TET2, ZNF500, OPHN1, BRIP1, KIF5A, RPS29, SMARCB1, USP20, NVL, GRK5, CAPZB, HDAC1, ERMP1, SFXN5, INTS10, ELL2, PAXBP1, TANC2, CPQ,
RAB31, ELP2, ALDH1A2, PHIP, HS3ST3A1, COPB1, CMC2, SORCS1, MKI67, JMJD1C, PSMD14, PPHLN1, MRPL40, SCARB1, TNFRSF1B, CHD4, VKORC1L1, H1-2, SERBP1, NDUFS1, RAB1A, PRKCA, MECP2, ATM, RPL18,
ZFAND3, CREB3L2, CMBL, IKZF1, CSNK2A2, CUL4A, ANGPT1, PAICS, ZRANB3, ROCK1, ARHGAP24, DCAF5, TFDP2, MAPKAPK2, PRIM2, GNB1, ANP32B, FARS2, BCL2L1, SAP130, TKT, CCND3, TP53BP1, ARID1B, CALU,
NSD2, IPO9, CEMIP2, FBXO42, EP400, SF1, TBXAS1, ASCC3, MYO3B, GALNT5, OSBP, KCTD20, VCL, PTH2R, SPATS2, AARS1, TMEM267, FRMD8, SIL1, R3HDM2, SNW1, TMEM63A, UBR1, JUP, ADSS2,
MAP2K5, NONO, UBA2, MAFG, STK24, MLXIP, FBXL5, FDFT1, SEC22A, SRSF7, TNRC6B, ROBO2, MAML2, EPB41, IMMP2L, SLC39A3, TENT2, DCHS2, MYH10, CPEB4, PRKN, PHF12, PPP1R21, SLC35G2, MIMS2,
PRKRIP1, MRPL48, CR1L, ACTN1, PARD3B, UBA6, ERC1, WIPF3, VWDE, PIGG, ZCCHC7, KDM3B, WDR36, STK38, VAMP8, FASTKD4, TAF12, RPRD1A, YWHAB, MAP3K5, UBE2G1, BAG2, TGFB1, HERC2, CMIP,
MEF2C, BCL2L13, NEMF, SOS2, DHCR24, SNRPA, QTMAN, TMEM69, RTL10, ZNF445, DNAJC6, ARHGAP21, SLC30A9, UBA3, TXNL4A, CEPT1, ARHGAP5, GDA, BICD1, ELP4, STIL, ABCC1, RICTOR, KRT18, RANBP2,
PDS5A, ITCH, RABEP2, RPSA, ZNF714, ZKSCAN1, CDH12, ATF6, DIP2B, ATP13A3, MRPL37, MED13, PPT2, GRAP2, RAP1A, GOLGA4, UBR3, HS2ST1, MTHFR, NOP14, USP15, GPD2, PSMD5, LMTK2, ZNF638,
CCT8, AKT2, MBTPS1, FOXK2, NCKAP1, GALNT10, MRTFB, CCDC32, LOC112694756, SINHCAF, EXOC6B, KIAA0319L, OSBPL9, GAPDH, CRPPA, PTAR1, PACS1, WDPCP, RPS24, PPP1R12B, MPG, CLIC1, RPL31, DDX1, CLEC16A,
SEC14L1, EIF4G3, BTBD9, RCSD1, FTL, ADD1, NAA35, HBG1, SNRPA1, PIP4K2A, CMPK1, SMARCA5, MICU1, MAPK6, PSMD1, KDM4C, PROS1, BPTF, LIMS1, PPP3CB, MED13L, PRAME, DAPK1, RPS6KC1, DNAJC1,
DYRK1A, RBM39, SPRED2, UHMK1, HMGA1, MCF2L2, AKR1A1, NF1, KDM5B, KPNB1, VPS26A, ELAPOR2, ARHGAP6, TMOD3, SLC25A37, PNISR, ARID4B, HNRNPA3, LRP12, EDEM3, RPLP1, JAK1, DPY19L1, HECTD1, MYO1D,
ATXN2L, TAOK1, PSTPIP2, ADGRV1, SARAF, TRPS1, EPC1, NUMA1, RB1, ELL, PRDX5, COPB2, MYH9, HIPK2, APPBP2, SENP5, FGD6, MAP4K3, RHAG, RACK1, SLC25A33, EIF6, GATA2, LYPLA1, UBQLN1,
FBXL12, TRPM3, PIAS1, KAT6B, CFH, FBXL17, ANK3, XRCC6, TPR, CHD9, RBM33, RLF, ATP7A, DEPDC5, PDLIM5, RABGAP1L, CAPN7, WDR73, TJP2, SCMH1, PLEKHA2, TDRD3, DHDDS, MAST2

Down-regulated or lower (499):
AAGAB, AATF, ABCA3, ABCB7, ABCC5, ABHD5, ABL1, ACACA, ACBD6, ACIN1, ACTN4, ADAMTS6, ADCY7, ADGRB3, ADNP, AFDN, AFG3L2, AGAP3, AGPAT4, AGPAT5, AGPS, AHCYL2, AHNAK, ALG13, ANK1,
ANKLE2, ANKRD26, AP2A1, AP3B1, ARL15, ASL, ASPH, ASPM, ASXL2, ATAD2B, ATF7IP2, ATG7, ATIC, ATP11A, ATP1B3, ATP2A2, ATP2A3, ATP2B1, ATP6V0A2, ATP6V0E1, ATRN, B3GALNT2, BAZ1B, BCAT1, BCR,
BDP1, BICRAL, BLM, BRK1, BSDC1, BSG, BZW2, CAMKMT, CARD8, CARS1, CASP2, CCDC57, CCNI, CCT3, CDC14A, CDC42SE2, CDC45, CDC73, CDK13, CDK17, CDK5RAP2, CDR2, CDYL, CEBPZ, CENPN,
CEP152, CEP170, CERS6, CFAP97, CKAP5, CLIP1, CLSPN, CLTA, COASY, CPSF1, CRKL, CSMD1, CSPP1, CTNNAL1, CTSD, CUL5, CUX1, CYB561, DCAF10, DCAF6, DCAKD, DCUN1D1, DDHD1, DDI2, DDIT4,
DEK, DENND4A, DENND5A, DFFA, DHCR7, DHX57, DIAPH1, DIS3L, DIXDC1, DLG1, DLGAP3, DNAJC10, DNAJC3, DNAJC7, DNM2, DSTYK, DYNC1H1, E2F3, ECHDC1, ECM1, ECPAS, EFTUD2, EHMT1, EIF2B3, EIF3H,
EIF4G2, EIF5B, EIPR1, ENOSF1, EP300, EPHB6, EPRS1, EPS15, ERI1, ERP44, ETF1, EVL, EXOC4, EXOC6, EZH2, FAF1, FAF2, FAM13A, FAM13B, FAM178B, FANCA, FBXO11, FCHSD2, FDPS, FGGY,
FLNC, FNBP4, FRYL, FXR1, FYCO1, GABRG3, GART, GBE1, GCLM, GCN1, GFOD1, GFPT1, GGA2, GGT7, GIGYF2, GLUL, GMDS, GMPR, GNPAT, GNPDA1, GOLGA2, GPATCH4, GPC5, GPHN, GPR137,
GSE1, GTF2E2, GTF2H1, GTF3C2, GTPBP10, H2AC6, HADHA, HDLBP, HECTD4, HERC4, HNRNPD, HNRNPF, HOMER1, HOOK3, HP1BP3, HSF1, HSP90AA1, HSP90AB1, HSPA5, HSPD1, IARS2, ICE1, ICE2, IFT25, INTS13,
IST1, ITFG1, ITGB1, KCMF1, KDM4B, KHSRP, KIDINS220, KIF14, KLHL8, KNL1, KNTC1, KYAT1, LAPTM4B, LARP1, LBR, LCOR, LDB2, LEF1, LETMD1, LONP1, LONP2, LRBA, LRIF1, LRPPRC, LRRC61,
LUC7L, LUC7L3, LUZP1, MACF1, MACROD1, MAP3K20, MAP3K4, MAP4K4, MAPK1, MAPK8, MARK4, MBNL1, MBOAT7, MCM4, MCM6, MCU, MDM2, MDN1, MEIS2, MIA3, MKLN1, MKNK2, MMS22L, MON2, MPZL1,
MRPS16, MRPS18B, MRPS27, MRTO4, MSANTD2, MSI2, MTCL2, MTFR1, MTMR3, MTR, MYCBP2, MYO6, NAP1L1, NAP1L4, NDC1, NDUFAF2, NDUFAF6, NDUFS6, NFATC2, NFE2L2, NFYC, NGLY1, NIBAN1, NMU, NOL9,
NR2C2, NRDC, NRIP1, NSUN2, NSUN4, NT5C3A, NT5DC3, NUCB2, NUP160, NUP188, NUP210, NUP214, OAZ1, OGDH, OS9, OXR1, P4HA1, PAAF1, PABPC1, PARN, PARP4, PCED1B, PCSK7, PDE3B, PDIA3,
PEAK1, PEX6, PHC3, PHF20, PHKB, PHYKPL, PI4KA, PIK3CA, PIK3CG, PKP4, POLR2A, POU2F1, PPARGC1B, PPM1E, PPM1G, PPP1R9B, PPP2R5C, PPP6R2, PPT1, PRELID2, PREPL, PRKAR2A, PRKCB, PRKDC, PRPF40A,
PRR14L, PRRC2B, PSMD11, PSME4, PTP4A2, PTPN12, PTPN7, PTPRS, PUS7, QKI, QRICH1, RAB28, RAB6A, RABEPK, RABGAP1, RAD51B, RAD54L, RALGAPB, RANBP3, RANBP9, RBBP7, RBM14-RBM4, RBM15, RBM6, RC3H2,
RCC1, RELN, REPS1, REST, REV1, REV3L, RFX2, RFX3, RHOBTB3, RHOT1, RNASE3, RNF157, RNF213, RNF216, RNF8, ROCK2, RPAP2, RPL22, RPL35, RPS12, RPS14, RPS15, RREB1, RSBN1L, RTN4,
RUFY1, SAFB, SAMSN1, SCAI, SCAND3, SCFD2, SCN9A, SDHAF3, SEC24D, SETD2, SF3B2, SFI1, SFXN1, SGMS1, SH2B3, SIPA1L1, SIPA1L3, SKIC3, SLC25A15, SLC2A3, SLC31A1, SLC38A9, SLC7A11, SMAP2, SMYD3,
SNRNP70, SOS1, SP3, SPAG9, SPG11, SPPL3, SRPK1, SRRM2, SRSF11, ST6GAL1, STAG2, STAMBP, STAT3, STAT5A, STRIP2, SUPT3H, SUPT6H, SUSD1, TAB2, TACC1, TAOK3, TBC1D22B, TBC1D5, TBL1XR1, TCAF1,
TCF12, TFB1M, TFCP2, TFR2, TFRC, THSD4, TLN1, TMEM135, TMEM168, TMEM209, TMEM245, TNKS, TNPO2, TNPO3, TOM1L1, TRA2A, TRAPPC10, TRAPPC12, TRAPPC13, TRIM24, TRIM25, TRIP11, TRIP12, TRPC4AP, TSLIG1,
TSLIG3B, TTC17, TTC28, TXNRD2, UBAP2, UBE2E1, UBE2I, UBE2K, UBE2O, UBE2R2, UBE3A, UBN2, UBP1, UBR2, UBTF, UPF3A, USP25, USP37, UTRN, VPS13B, VPS8, VTI1A, WAPL, WDFY1, WDR12,
WDR27, WDR45, WRN, WWOX, XIAP, XPO5, XYLB, YARS1, YEATS2, YES1, YTHDF2, YWHAE, ZBTB5, ZC3H4, ZC3HAV1, ZDHHC5, ZFPM1, ZMYM4, ZNF146, ZNF318, ZNF518A, ZNF609, ZNF83, ZZZ3
